# Rbm25 Inclusion Alternatively Exons GSE89140 1

Organism: Homo sapiens
Source: Enrichr library RNAseq Automatic GEO Signatures Human
Set type: genes differentially expressed between conditions of a GEO RNA-seq study

Up-regulated or higher (250):
ABCA11P ABCD1 AC024560.3 AC145212.2 ADCY10P1 AFTPH AHNAK2 ALAS1 ALG9 AMN AMOTL1 AMOTL2 ANGEL2 ANKRD1 AOC2 AP1G1 AP3M1 ARID5B ARMC1 ARMCX5 ASF1A ATAT1 ATF4P1 ATF4P2 ATF7IP
ATOSA ATP6V0A1 ATP6V1C1 BMI1 BORCS7 BRAF C1QTNF12 C21orf58 CABLES2 CACFD1 CALML4 CARD9 CBR4 CCDC28A CDKN2C CFAP53 CLOCK CLSTN1 CNIH1 CNOT7 COMMD2 COPB1 CRBN CREBBP CTNNB1
CYLD CYP1B1 CYP2E1 DACH1 DENND6A DIDO1 DIS3 DLGAP5 DNAAF1 DST DUXAP8 DUXAP9 EIF4A2 EIF4B ELK4 EMILIN1 EP300 EPHA7 FAM13B FAM53C FAT4 FBXO25 FGF22 FOXC1 FZD6
GAL3ST2 GFOD3P GNG7 GOLGA2P7 GOLGA3 GP1BB GPAM GPATCH2L H2AZ2 HBP1 HNRNPA3 HOXA11 HOXA9 HOXB5 HOXD8 HOXD9 HSBP1 HSF2BP ID3 ILDR2 ING3 INTS7 IP6K2 IRF2BP2 IRF4
ITGAV JMY KAT6B KCNJ14 KLHL24 KMT2C LATS1 LNP1 LNX1 LRRC8A LUC7L LUC7L3 MAF MAGEA2B MAP3K14 MAP3K2 MARCHF7 MED10 MED8 MMADHC MSRB3 MT-ATP6 MT-CO2 MT-CYB MT-ND1
MT-ND2 MT-ND3 MT-ND4 MT-ND5 MTRNR2L1 MTRNR2L12 MTRNR2L8 MYO10 NAA16 NCOA3 NDFIP2 NDUFS4 NEU4 NFIB NR2F1 NR2F2 NRP1 NUTM2B ORC4 P2RY11 PCDH10 PCDH17 PCDH7 PDCD6IP PDRG1
PDZRN3 PGGT1B PLCD4 PLCH2 POLR2A POLR2J4 PPIH PPIL3 PPP1R12B PPP1R3F PROSER1 PRPF38A PRUNE2 PSMA2 PTPN14 PYROXD1 RAD51AP1 RER1 RERE RNF145 RNF24 ROBO1 RP11-152F13.13 RP11-2C24.9 RP11-315D16.2
RP11-69H7.2 RPL15 RPL22 RPL31 RPLP1P6 RPS15A RRAGB RTL9 RYBP SEMA6A SESN3 SH3GLB1 SHISA4 SIGLEC1 SKA1 SKIDA1 SLIT2 SMCR8 SMG1P7 SNRNP48 SON SPEN SPIN2B SPIN3 SPTLC2
SPTY2D1 SRRM2 STKLD1 TAF9 TAS1R3 TAX1BP1 TBCEL TBX3 TENT5A TES THAP9 TINCR TLE4 TMBIM6 TMEM140 TMEM168 TMEM240 TNXB TOGARAM1 TOMM20 TOR4A TPRKB TRAPPC2 TRAPPC8 TRIM52
TRIP12 TSPYL3 TTC13 TTC24 TTK TXNL4B UBE2L3 UBE2W UBL3 UHMK1 VAMP1 VTI1B WFIKKN1 WNT5A WTAP YAF2 YIPF4 YY2 ZBTB21 ZCCHC14 ZFHX4 ZNF24 ZNF425 ZNF446 ZNF654

Down-regulated or lower (250):
AARS1, AASS, ABHD14B, ACAD11, ACADM, ACLY, ACSL4, ACSS2, ACTMAP, ACY1, AFG3L2, AGPAT4, AHCYL1, AIG1, ALDH1L2, ALDH6A1, AMOT, ANKRD13A, ANXA6, APEH, APOBEC3C, APRT, ARL10, ASL, ASS1,
B9D1, BABAM2, BCAT1, BCL2L2, BEX3, BEX4, BHLHE40, C22orf46P, CA2, CAD, CARM1, CBS, CBX5, CCM2, CCND1, CD99L2, CDCA7, CDHR1, CEP250, CERCAM, CH507-9B2.3, CH507-9B2.5, CHCHD10, CLGN, CLK2,
CLN6, CLTCL1, COG6, COL4A5, COPA, COPG1, CPT1B, CPT2, CPVL, CRAT, CREB1, CTPS1, CUEDC2, D2HGDH, DDIT4, DENND5A, DFFA, DNAJC10, DNASE1L1, DNM1, DNPH1, DPAGT1, DYNC2I2, E2F5, EEF2K,
EEF2KMT, EIF2AK1, EIF2D, ELP2, EML2, ERCC2, ETFB, EXOC4, FADS1, FADS2, FANCA, FANCD2, FDPS, FIBP, FKBP10, FKBP7, GAA, GALNT18, GANAB, GLA, GNE, GPI, GRHPR, GSTA4, GSTCD,
GSTK1, GSTM2, GSTZ1, GTF2H3, GUSB, GYS1, HDAC3, HDAC6, HERC4, HMMR, HOMEZ, HPS1, IDH2, IGFBP5, IKBKGP1, IMPDH2, INSIG1, IPO9, ISYNA1, ITPR3, IVD, LDHA, LEPR, LIG1, LOC102724560,
LONP1, LPCAT3, LPCAT4, LRRC20, LRRC3, LSS, MAN2B1, ME2, MEGF8, MLXIPL, MMS19, MOXD1, MRPS6, MRPS9, MTG1, MTHFD1, MVB12A, MYC, MYO19, NAGA, NAXE, NBEAL2, NCSTN, NDUFS2, NEFL,
NEFM, NIPSNAP1, NLN, NMRK1, NQO2, NUCKS1, NUP210, OGDHL, PACSIN3, PARVB, PBX2, PCCB, PCK2, PFAS, PFKL, PFKM, PGAP2, PHYHD1, PLAT, PLBD2, PLCG1, PLD3, PLEKHH1, PLEKHJ1, PLOD1,
PLTP, POLD2, POLR3GL, PPA2, PPCDC, PPOX, PRKACB, PSAT1, PTPN18, PYCR3, PYGL, QARS, RAD54L, RBFA, RBM25, RFT1, RIDA, RPE, RTKN, RUSF1, RWDD2B, SARM1, SCARB1, SCD, SELENBP1,
SFXN2, SHMT2, SIGMAR1, SLC25A13, SLC35H1, SLC37A4, SLC39A10, SLC43A1, SLC50A1, SLC6A15, SLC7A6, SORD, SPA17, SRBD1, STC2, STMP1, STRIP1, SUMF2, TAF15, TANGO6, TARS2, TBC1D16, TBC1D5, TBCD, TCAF1,
TCEANC2, TCTA, TELO2, TEX15, TIMELESS, TLN2, TM7SF2, TMCO6, TP53, TSC22D3, TSR1, TTLL4, TUBG1, UBA1, UCP2, UNC45A, USP40, VPS16, WASH5P, WDR62, XPC, XPNPEP3, XYLB, YIF1A, ZC3H7A

Study: GSE89140
